Kat7 (DataSet_11_319)
Mus musculus, KnockTF

Method: differential expression after knockdown or knockout of a transcription factor or cofactor; direction is not given

Most changed genes, in the source's order (500):
Kat7, Igsf1, B3gnt9, Crisp3, Fbxo41, Mir149, Or6b2, Rpp25, Acan, Msantd5f7, Alb, Ern2, Mir1251, Omt2b, Or6n1, Bhmt2, Gja8, Hfm1, Wdr64, Nr1h4, Mir10a, Gm16523, Pax4, G630093K05Rik, 2700089I24Rik,
Gm5114, 4930525D18Rik, Dcx, Pou3f2, Sebox, Dcdc2c, 4930542C21Rik, Or13c7b, Evx1, 5430403N17Rik, Slfn3, Abca8a, 4930556N09Rik, 1700039E22Rik, Defa3, Kcnip2, Gsdmcl-ps, Gm13043, D830013O20Rik, Ssxb2, Vmn2r15, Speer4d, Crb1, Rnase13, Hrg,
Gm829, Scn10a, 4930453H23Rik, Spata19, Pdyn, Lemd1, Krt2, Krt27, Or10ak14, F12, 4930480M12Rik, Klhl6, Mir719, Gm9758, Ccl24, Rab3c, Slc35d3, Npas3, Agmat, Plin1, Slc17a7, Pp2d1, Ubtfl1, Cyp1a1, Sox14,
Actg2, Ces3b, Mycs, Rpl3l, Slc9a3, Cyp4a14, Ccl1, Mup16, Lmod2, Vmn2r35, Slc13a5, Zfp600, Cyp3a41b, Cd209c, 4930545L23Rik, Grin2a, Phospho1, Gpr84, Vmn2r25, Atoh7, 2410124H12Rik, Ca1, Pnpla5, Pld6, 5033404E19Rik,
4930430F21Rik, Ins1, Gm10220, Barx1, H2-M1, Cd209a, Ces4a, Havcr1, Cpvl, Pramel5, Ccdc63, Ebf2, Trdnos, S100b, Sox15, Gm10510, Dok6, Klf17, Frmpd3, Hesx1, Dpf1, Cpt1b, Prr16, Khdc1c, 9430021M05Rik,
Ngp, Itpka, Galnt13, Ptf1a, Speer4c2, Gm19757, Grik1, Gpr65, Otud6a, Eif4e1b, 1700018F24Rik, Cdk5r2, Trpm8, Mug7-ps, Gip, Mcpt2, Actl7b, Agxt, Prss29, Sema3g, Tceal6, Htr3b, Mcpt-ps1, Kcnk13, 2810404M03Rik,
Myl3, Mip, Svs4, Sox2ot, F830045P16Rik, Dnaaf1, Crygf, Odf1, Drd3, Cyct, Vmn1r91, Tex12, Gm8817, Tnfsf11, Dusp9, Stk32c, Snord65, Mat1a, Spaca4, Mup4, Crygd, Scgn, Serpina1d, Gdf6, Tas1r2,
Tuba3a, Prmt8, 4931429L15Rik, 4930509E16Rik, 1700020N01Rik, Gm6408, Dclk3, Nr1i3, Snord35a, Snord49b, Krt35, Ptcra, Gm8369, Wt1, Gm5127, 2210414B05Rik, Pid1, Sntg2, Tigit, 1600014C23Rik, Gm11544, Gm14151, Oosp1, Spmip2, Zdhhc11,
4921539E11Rik, Serpina7, Cyp21a1, Gm13546, Cxcr3, Olig3, Rmrp, Caly, 4930583P06Rik, Banf2, Tmem52b, Or52d3, Serpinf2, Nr5a1, Sox1, Clstn3, Dppa1, 1700034E13Rik, Ntsr2, Cdh7, Mup14, Nup50l, 4930417O13Rik, Chodl, Igfbp1,
Prl2c2, Cts7, 4933432I09Rik, Snora19, Mup5, Vmn1r235, Chrm2, E330020D12Rik, Gpr83, Aadacl2, Ndst3, 4933408N05Rik, Clec9a, Scube3, D7Ertd143e, Mlip, Pdxk-ps, Gzmc, Lrtm2, Wif1, Hspb3, Mir365-1, 5031426D15Rik, Snord110, Lhx8,
Ifna13, Gm12695, Pramel52-ps, Gm839, Prss42, Gsc, Lyg2, Rln1, Trim9, Alyreffm15, Elovl3, Trim30e-ps1, Mtnr1a, Cntnap4, Ambp, Usp17lc, Cyp26c1, Thbs4, Igsf5, H2-M10.4, Slc32a1, Abcg3, Vmn2r36, Mrgprd, Mir1946b,
Pgc, Tdrd5, Inhbe, Mybpc1, Vmn1r203, Prl3d2, Cma2, Tbx22, Bpifb5, Proca1, Cdk15, Rgs18, 4930529K09Rik, Rex2, Acsl6, Spmap1, Fam124b, Hoxb13, Mical1, Slc2a3, Mir200c, Maob, H2-M10.3, Fbxw15, Tnfrsf17,
Aspdh, Gm17644, Ugt1a5, Gm17745, Or1f12, Cyp2d34, Rep15, Gm10046, Lim2, A730085K08Rik, Smpx, Otof, A730036I17Rik, Col28a1, Rp1l1, Pdx1, Rs1, Cdh15, Cdh16, Ifitm7, Zp4-ps, Vmn1r233, C130021I20Rik, Tulp1, Mesp2,
Slc6a15, Lgr6, Cd101, Nppb, Gsdmc2, Pvalb, Lingo2, Capn6, Mirlet7e, Fgfr4, Tas2r125, Vmn2r-ps54, Tspan10, Or2y1f, Mir17, D730045A05Rik, 8030442B05Rik, Foxp2, 1700003G18Rik, Zscan4a, Gm7008, Mirlet7f-1, Ctrb1, Trhde, F630042J09Rik,
Prss28, Grm3, Lhfpl3, Ube2d2b, Nxpe5, Erc2, Zfp239, Grik3, Ocstamp, Cnga1, Vmn2r63, Lce1f, Bean1, Gdf3, Gm16796, Lrrn2, Cst5, Clmb, Tmprss15, Il21r, 5730435O14Rik, Hhla1, Cyp2d13, Snord66, Or5k15,
Zfp534, Hbb-bh1, Mir133a-1, Akap3, Sln, Csmd3, Apoa5, Crabp1, Bcl6b, Snord123, Smr2, Gm4224, Mst1r, Lyl1, 1700016L21Rik, Kcnk7, Gm14164, 5730460C07Rik, Tpte, Igsf11, Itgad, Gstm3, Or51m1, Gm10408, Tceal5,
Grm5, Klrb1, Guca2a, Wbp2nl, Plin4, Adam30, Fam131c, Klk1b21, Hus1b, Cym, Ksr2, Mir1934, Slco1a1, Plekhd1, Ofcc1, 1700029J03Rik, Rhag, Lrcol1, D5Ertd605e, Dlx5, Tmem178b, 4930511E03Rik, Th, Ntsr1, Gfi1,
Lrrn3, Drgx, Cyp4f14, Syndig1l, Mbl2, Foxf1, Wnt7a, Retn, 1700081H04Rik, Snord88c, Gli1, Hsd3b6, Ucn3, Astl, Hmx1, Cox4i2, E330034G19Rik, Ear2, Tdrd9, Aatk, 4930401C15Rik, Nr2e1, 1700094J05Rik, Lrrc37, Tifab,
2310069G16Rik, Stfa1, Ntn3, Slc22a12, Cyp2c40, 6720468P15Rik, Actc1dt, 1700029M20Rik, Gm3716, Mug1, 5430401F13Rik, Vmn2r41, Vmn2r44, Vmn2r52, Mir330, 4933406I18Rik, Got1l1, Gm8179, AU015836, Snora2b, Rarres1, Dlx2, Cyp3a41a, Defa24, Qrfp,
Nr2e3, 4921525O09Rik, Tmem217, Rab9b, Capn12, Robo4, Greb1, Oog1, 4930478P22Rik, Klb, Slc1a2, Klk1b4, Hapln3, Gm15910, Hoxa7, B3gat1, Nlrp14, Sh2d5, Mroh9, S100z, Reg3a, Rgs6, Vmn2r3, Cd248, Ogn
